Silenced gene: YES1
Species: Homo sapiens
Database: CM4AI KOLF21J CRISPRi Gene Perturbation Atlas, Harmonizome

Up-regulated genes (207):
ABCA13 ABCC9 ABHD15 ACOT9 ACP4 ACSL5 ACTL7A AHRR ALOX5AP ANO3 APOBEC3H ARHGEF6 ARID5A ATOH8 ATP10B B4GALNT2 BHLHA9 BMP5 BTF3L4 BTNL8 C1orf146 CABS1 CACNA2D4 CALML6 CARD11
CATSPERD CCDC87 CCNP CD101 CD5 CD8B CDC20B CDCP2 CELF6 CHST5 CIITA CIMAP2 CLEC6A CMAS COL17A1 CORO6 CPA2 CPED1 CPNE5 CRYGB CTSF CX3CR1 CYLC2 CYP2C19 DAW1
DDX4 DNASE1 DOK7 EGR3 EIF2S3B ELF4 ERFL ERVFRD-1 FAM221B FGF18 FGF21 FGL1 FLACC1 FLI1 FPR2 GARIN6 GATA1 GCNT3 GFI1B GJC2 GJD2 GRAPL GRM2 GSTM4 H3-7
HAPLN2 HAS1 HJV HKDC1 HRH4 HTR1B IFIT2 IFITM10 IL10RB IL1RAP INPP5J INSC KCNA2 KCNJ1 KCNN2 KHDC3L KIAA1210 KIF27 KLF2 KLHDC8A KLHL35 KMT2B LRRC49 LRRC74B LYSMD2
MAGEB17 MAGEB3 MAGED4 MAGT1 MAMDC4 MEGF6 MINAR1 MINDY4B MORC1 MPP4 MUCL3 MUSTN1 MYH6 MYLK2 NAA15 NANOGP8 NAP1L2 NECAB2 NHLH1 NLRP6 NOD2 NPIPA8 NRN1 NTN5 NUDT18
NUTF2 NUTM2A OLFML1 OPTC OR13A1 OR2A7 OR2AT4 OR5A1 OR7D2 OTULINL PCDHAC1 PCDHGA9 PCSK6 PEAR1 PF4V1 PMFBP1 POP1 POU5F2 PPBP PPP1CB PPP1R3G PPP1R42 PRB4 PROZ PRR18
PTP4A1 PTPN22 PTPRQ R3HDML RANBP3L RBM46 RD3 REC114 REP15 RHAG RNF39 RNF8 RORC RSPO3 SCAMP1 SCPPPQ1 SCRT1 SERPIND1 SERPINF2 SF3B1 SH2B1 SIRPB1 SLC16A11 SLC22A14 SLC7A4
SMIM28 SMIM5 SOSTDC1 SOX7 SP100 SPAG6 ST8SIA4 STAR SYNPO2L TEX46 TGM1 THY1 TM4SF19 TMCO2 TMEM100 TMEM212 TMEM225B TRIM10 TRIM50 TRIM74 TRMT11 TUBB8 UAP1 UTS2 VAMP3
WFDC13 WSCD2 ZAN ZBTB16 ZNF285 ZNF750 ZNF831
